Gene set: BC-22-LS63_1uM
Species: Homo sapiens
Database: Harmonizome dataset NIBR DRUG-seq U2OS MoA Box Gene Expression Profiles
Description: Dose=1uM (Novartis, 60928)
Link: https://pubchem.ncbi.nlm.nih.gov/compound/60928
Set type: drug perturbation
Association: gene-drug perturbation associations by differential expression of gene following drug perturbation
Measurement: gene expression by RNA-seq

Increased expression (7):
- RPL35 (ribosomal protein L35)
- RPS18 (ribosomal protein S18)
- TMSB10 (thymosin beta 10)
- RPLP2 (ribosomal protein lateral stalk subunit P2)
- ELOB (elongin B)
- POLR2L (RNA polymerase II, I and III subunit L)
- C19orf33 (chromosome 19 open reading frame 33)

Decreased expression (2):
- SCRIB (scribble planar cell polarity protein)
- NIPAL3 (NIPA like domain containing 3)
